# 3d BBZ

Organism: Rattus norvegicus
Source: Enrichr library TG GATES 2020
Set type: genes differentially expressed in rat or human cells and tissues after a compound
Resource: https://toxico.nibiohn.go.jp/english/

Genes (335):
2610008E11Rikl, Abcb1a, Abcc3, Abcc4, Abcg5, Abcg8, Abhd1, Abhd2, Dap, Acot1, Acot2, Acot3, Acot9, Acsm3, Acsm5, Adgre1, Adgrf5, Adh4, Akr1b15, Akr1c3l1, Akr7a3, Alas1, Alas2, Aldh1a1, Alox15,
Anxa2, Anxa7, Ap1s2, Apcs, Apoa4, Apobec1, Apon, App, Aqp7, Arhgap11a, Arpp19, Asah1, Asb5, Asf1b, Asns, Aspg, Aspn, Atad2, Atg10, Atp5if1, Avpr1a, Bex3, Blnk, Bmf, C1h11orf24,
C5h1orf50, Ca2, Cant1, Caprin2, Casp12, Cav2, Ccne2, Cd276, Cd33, Cd53, Cd74, Cdc45, Cdt1, Ceacam1, Cela1, Cenpk, Cenpq, Cenpt, Ces1d, Cfhr4, Cgref1, Chic1, Cited2, Clec4a2, Clec4a3,
Clec7a, Cndp1, Col1a1, Col1a2, Col5a2, Cpq, Cpt2, Cryl1, Crym, Csrp2, Ctps1, Cxcl1, Cyfip2, Cyp1a2, Cyp26a1, Cyp2d3, Cyp2t1, Cyp3a23-3a1, Cyp8b1, Cystm1, Dab1, Dcn, Dctpp1, Dhdds, Dmgdh,
Dpp7, Dstl1, Dtl, Dync2h1, Eci1, Ednrb, Efna5, Elovl6, Ephx1, Eri2, Ero1b, Esco2, Ethe1, Evi2a, Fabp2, Fabp4, Fabp7, Fam171b, Fancb, Fat1, Fen1, Fkbp11, Fxyd2, Gas6, Gclc,
Gclm, Gins1, Glipr1, GM13377, Gmnn, Gnai3, Gpnmb, Gpr19, Gpx2, Gpx7, Gsr, Gsta3, Gstm3, Gstm7, Gstp1, H1f0, H3c1, H6pd, Hadhb, Hbb-b1, Hltf, Hmgcr, Hmgn3, Hmox1, Hnrnpa2b1,
Hpgd, Hsd11b2, Hsd17b7, Ica1, Icoslg, Id2, Id4, Igf2r, Igfals, Igsf10, Igsf6, Il7r, Inmt, Insig2, Irs3, Isg20, Isyna1, Ivd, Kifc3, Krt10, L3mbtl3, Lama3, Ldaf1, Ldhd, Lgals2,
Lgals3, LILRB4A, LOC100909491, LOC102547700, LOC102548267, LOC102550606, LOC102550824, LOC102554026, LOC102557498, LOC134484068, Lrrc59, Lrtm2, Lsm12, Lum, Ly96, Mad2l1, Mboat1, MCHM2, Mcm4, Mcm5, Mcm6, Mcm7, Mcm8, Mcrip2, Mdm2,
Me1, Mgme1, Mgst2, Mmp2, Mrpl52, Mt2, MUP8, Mybl1, Nap1l1, Nat8, Neu2, Neurl3, Nox4, Npas2, Nrep, Nrg1, Nt5e, Nucb2, Nup205, Nup62, Omd, Oxsm, P2ry12, Paip1, Papss1,
Papss2, Pcdh17, Pck2, Pclaf, Pcna, Pde4b, Pdia5, Pdzph1, Pelo, Phf6, Phgdh, Pik3c2g, Pip4p2, Pla2g12a, Plekhb1, Plscr1, Polr3g, Postn, Ppic, Ppih, Prodh1, PRSS43, Psat1, Psip1, Pspc1,
Ptgr1, Ptn, Ptprd, Rabgap1l, Rbp2, Reep5, Reep6, Rfwd3, Rgs10, Rgs5, Rmdn2, Rnf125, Rprm, Rrm1, RT1-Da, RT1-Db1, RT1-S3, S100a10, S100a11, S100a6, S1pr1, Serpina3m, Serpina4, Serpinb1a, Serpinb6a,
Sez6, Slc13a4, Slc17a3, Slc17a4, Slc1a2, Slc20a1, Slc25a24, Slc25a4, Slc35e3, Slc39a8, Slc46a1, Slc4a1, Slc66a3, Slc6a6, Slc7a7, Slco1a6, Smoc1, Snx10, Sorl1, Spc24, Sri, Stac3, Sub1, Sult1c2a, Sult1c3,
Tceal9, Tcf19, Tef, Thnsl1, Thop1, Thumpd1, Ticam1, Timp1, Timp2, Tkfc, Tmed3, Tmem120a, Tmem140, Tmem184c, Tmem37, Tmem86a, Topbp1, Tpd52, Tusc3, Txnrd1, Ube2n, Ugdh, Uggt1, Ugt2a1, Ugt2b1,
Ugt2b34, Ugt2b34l1, Ugt2b7, Unc93b1, Vldlr, Wwc3, Xpnpep2, Yipf2, Zdhhc2, Zfp367
